# BRD-K24109044

Organism: Homo sapiens
Source: Harmonizome dataset LINCS L1000 CMAP Chemical Perturbation Consensus Signatures
Set type: small molecule perturbation
Association: gene-small molecule associations by differential expression of gene following small molecule perturbation
Measurement: gene expression by L1000 assay

Increased expression (224):
PRCP, BCL7B, RPL39L, DRAP1, DEFA6, NUP205, BEX4, VIM, LGALS9, DNPH1, IL3RA, ARL2, PLCD1, CCND3, TNC, NIPSNAP1, PDE6B, DCSTAMP, ATP2B4, ADRB3, UCK2, RAC2, TPM2, CFAP70, CPEB1,
PHB1, PSMB3, CTSB, C11orf21, TCN2, ECH1, USP24, ITM2C, PLTP, CHST11, A4GALT, MORN1, CAPG, ARMCX2, KCNG1, LRBA, GPX7, FCGRT, SELENOW, GDF5, SIRAL2, POLR3D, RAPSN, APOE, COPS6,
CUL7, MPC2, FN3KRP, PDK1, PFKP, ADCY7, GNL1, RASGRF1, POT1, HLA-C, UFC1, UBE2C, CTSZ, BARX1, DHTKD1, PTPN12, HSPB1, HAMP, EMP3, CD63, CDK2AP1, TUBA4B, NUP160, PPP2CB, NCKAP1L,
CYTL1, CD33, MATN4, TCTN2, PROM1, PSMB5, VPS35L, FXYD6, BCL2L10, HOXB3, HLA-B, CD9, MSN, RNF24, POTEKP, SLC29A1, SLC22A5, GRHPR, HLA-DRB1, ALX1, KCNG2, EFEMP2, HLA-DMA, AP3B1, MYOC,
CCL19, CD40, NDUFS8, ACAP1, CSF1, PRB4, HDAC2, PPP1CA, CXCR3, PLCB2, HDHD5, PSMB4, ARL6IP4, NIPSNAP2, ARPC1A, GLIPR1, OBSCN, FHL3, PIH1D1, ARFIP2, TPD52L1, TAF10, MPST, CA9, SLN,
RPL8, FCER2, MAN2A1, SAMD14, GRAP2, ITGB7, PLP2, UBXN7, SPEG, YWHAH, HIVEP3, KDM5D, TRPC2, TRPC4AP, ECHDC3, SFRP1, AQP1, PMM1, PRB1, GSTP1, DCAF6, SLC16A8, TBL2, MEA1, TRIM13,
AKR1B1, MYL6B, NME4, DPH5, CLTA, USP21, GAL, POLR1C, UBAP2L, SFI1, CD37, POLD2, CFAP298, CUL9, TBC1D1, DUSP10, IFNB1, RUVBL1, CYBA, CDK20, TDRD12, PMP22, DLG1, SERPINB6, SPART,
MMS19, SLC66A1, APOC1, RBM17, RAB25, SIX5, RAB3GAP2, MTMR1, H2BC9, KDSR, TSR3, GALNT7, BLTP1, BEND5, RAB3IL1, LMAN1L, RAMP1, FIS1, TYR, LAX1, LUC7L, LPAR3, PRB3, GRB7, URI1,
PMF1, SPINT2, HDDC2, DLEC1, TBX19, H1-6, PTPRM, SEPTIN9, DRC9, RANBP1, KCNQ1DN, FLOT2, ARHGEF2, TAPT1, AFF3, TUT4, MYLIP, GAST, LDHB, GALNT14, SLC22A7, PRAME, PEX16, NELFE

Decreased expression (226):
DNAJB12, SPR, ADAMTS5, DNMT3L, GPRASP3, SMC1A, SPAST, WWP1, OR11A1, RTF1, TIGAR, COX6C, WBP4, HOXD1, ACSL6, SORL1, PTPN21, MTIF2, SLC4A8, NUAK1, ZNF419, GAS2, UQCRB, GALR1, RPIA,
TRAPPC2, IVD, MAP2, RNF103, NDST3, KIAA0408, LINC00574, FTO, NMNAT2, OR6A2, TRIM62, GPR137B, SGCG, ABCC8, SMPDL3A, PEX5L, R3HDM2, EIF1AX, TRIM26, TERF1, BCAT2, ACSL1, FCGR3B, SCN7A, ADGRE3,
STXBP5L, ATRNL1, REEP5, ALLC, SAP30L, SPATA6, DEFB126, STK10, PPEF1, POF1B, CACNA1D, ATG3, AADAC, CEP63, UNC45A, THSD7A, NR5A1, KDM4A, TAF2, CLC, TBC1D17, SLC6A1, TM2D3, VNN2, AAK1,
CLOCK, BTBD7, RUNX1T1, TMEM184C, PNPLA4, FBXL18, PIN1P1, PDZD2, REG1B, OR7A17, MRPS31, NACA4P, UGDH, ITGA1, SLC8A1, ADGRE1, INSL6, ADAP2, CRISP1, JPH3, ADCYAP1, TTBK2, TMEM35A, GRIK3, MISP,
IZUMO4, HTR2A, AMPH, ZNF813, OR10J1, PPFIA3, IFT74, ACP3, UBQLN3, GALNT6, SOWAHC, USP3, IL20RA, BTBD8, G3BP1, OR2J3, HAL, RNF186, TEAD4, PID1, EFR3A, DIAPH2, KIF15, PPP1R14D, AFP,
PCDHB8, GOLPH3, ATP10B, YIPF4, OR3A1, RORA, PTPRG, ZNF706, KCNMB2, ASB4, CDH18, CADPS, R3HDM1, CNNM3, MYT1L, CASP5, PMCH, SOX18, C21orf91, YARS2, NCALD, SPINT3, EMP2, CNOT6, NCDN,
CHRM3, MAFB, GPLD1, JADE3, ATXN3, C5orf22, THSD4, NECTIN3, GHR, JTB, RMDN3, C10orf88, SHROOM2, RPGRIP1, NUP62, PWAR5, SLC24A3, APBB3, GPR157, CREB3L1, SCN11A, ZNF180, TRAPPC8, SUPV3L1, AQP9,
CA10, MAML3, SYNGR1, ELAPOR1, GID4, CEP135, RAB21, NAA16, IL9, NOX3, CBLL1, C5AR1, CNTN1, MIA2, S100A13, PYROXD1, CRISPLD2, MTTP, CCDC121, SLC66A2, ATXN7L1, RAB5A, LDHAL6B, CEP72, SNX29P2,
FAHD2A, ARSL, PI3, LGR4, PRKCE, RAPGEF4, TAS2R16, TBR1, GALNT8, PRKAR2A, PARN, PIK3R3, SLC17A6, THAP10, ATF5, STS, KCNB1, MYRIP, OMD, KCMF1, SH2B2, VSIG10, ARG1, NARS1, TIAM2,
LILRA1
